Organism: Homo sapiens
Source: CM4AI KOLF21J CRISPRi Gene Perturbation Atlas, Harmonizome

Up-regulated genes (205):
HTR3E SMC1B SHISA8 CA1 IZUMO4 LTB MROH5 MSMB PLCD3 AGFG1 CYP26A1 HFM1 TACSTD2 CIMIP4 CHAD C1QL2 MANF CASS4 CAPS PTGDR CLEC18B LHX1 PRKD3 SLC36A1 GRIN3A
ARMS2 POTEI NEUROG3 C17orf114 MC4R GGACT RAX TRIM17 CYP2S1 RASL10A MMP10 FGF9 KLLN TREH BTBD16 DST SH3BGRL3 EMP1 NOMO2 SIGLEC15 MLN REN ELF4 ODAD1 VN1R1
STRIT1 SCML4 TMEM192 NUDT18 SLC4A10 MYPN LRRC63 AXDND1 NAT2 RUNX3 KCNF1 EEF1AKMT3 OR10A2 TMEM43 CGGBP1 TP53INP2 ITK TMEM150B CDC40 SLC26A9 CLEC6A AADAC ANGPT4 TTLL8 ALPG
SOX30 SOX1 TRIM50 ARHGDIG PF4V1 PLA2G5 FUT5 MCHR1 DAB2IP OLFML1 DNAAF1 HSD17B2 PODN SORCS3 INSC ZFP36L1 VAMP3 HIF1A ANKRD30A MS4A3 SLC28A3 PHACTR3 CABP4 BHLHA9 SLC52A1
ITIH2 P2RY4 MKI67 SERPINA12 IRAK1BP1 SLC6A20 IL16 RHCG NANOS2 HSPA1L DNAAF6 NHERF4 HSD17B13 DRICH1 ATN1 PRTN3 ADCY4 SERPINB9 DNMT3L CHML CEACAM8 TLCD3A LOC124903233 MICU2 DCX
LRRC8D CATIP DGCR6 CSTL1 NOVA2 BIRC3 SLC9A3 APOA2 IL31RA CORIN IFI16 GATA2 KMO CHST11 TRIM77 GDNF KCNT1 RIGI SLC22A24 LEP HES3 OTOF KLK7 LPIN3 MPZL2
FOXO3 TNFAIP3 RASAL3 TMCO2 NPAP1 GGN SLC6A13 DGKH SLC46A3 MNS1 OR14A16 LCT PEX2 RASSF6 GATA1 SLC46A1 MYH7B SULT6B1 ZC3H11D DEPP1 IQCF1 FOXC2 PLA2G4D SPEF1 RGS8
TTPA VCX3A GDF9 TRIB3 PLEKHD1 DCAF4L1 ADGRA1 GNPDA1 ANKRD53 ZIC4 EBF2 GRXCR2 TAS1R1 PRPH PRRT4 RFPL2 TMPRSS12 PPFIBP2 SPATA31G1 NHLRC1 MCCD1 OVCH1 SPDYC FRMPD2 C6
GOLGA8K TEX46 YIPF1 SLC7A4 RASA4

Silenced gene: GNPDA2
